# GPR146 knockdown 96h HT29

Organism: Homo sapiens
Source: Enrichr library L1000 Kinase and GPCR Perturbations
Set type: genes differentially expressed after knockdown, knockout, mutation or overexpression of the named gene
Resource: https://clue.io/

Up-regulated or higher (300):
ACAD10, ACKR5, ACSM3, ACTA2, ADI1, ADISSP, AKAP8L, ANAPC2, ANGEL2, AP4E1, APBA1, AQR, ARHGEF26, ARK2N, ARSF, ASB6, ASCL2, ASL, ASPHD1, ATG10, ATP10B, ATP1A1, ATP8A2, ATXN3, BTG4,
BTRC, CBLB, CCT8, CD3E, CD83, CDH8, CEACAM4, CEBPG, CEP152, CFAP74, CHD7, CHRNB3, CIT, CLEC4M, CMKLR2, CNTNAP2, COLQ, COPZ1, COQ4, CSNK2A1, CTAGE1, CTSZ, CYLD, CYP19A1, DBH,
DDX28, DHDDS, DNASE2B, DPF3, DRD2, E2F2, EEF1B2, EFR3B, EIF2B5, ELK4, ELL, ENOX1, EPB41L4A, ERBB3, ERC1, ERCC4, EXOSC5, EXTL2, EYA3, F2, FAM120C, FAM53B, FASLG, FASTKD4, FBXO22,
FBXO4, FGF12, FGF8, FHL3, FMO6P, FOXN2, FPR1, FTSJ1, GABRA3, GARNL3, GART, GAST, GATB, GCN1, GEMIN8, GFER, GLP1R, GLRA2, GLRX3, GMEB2, GMPPA, GNB1L, GNL3LP1, GOLGA6A, GPATCH4,
GPX5, GRK1, GSTM1, GTF2F2, H2BC13, HAND2-AS1, HAPLN1, HDAC11, HDAC7, HECW1, HEXA-AS1, HNRNPH3, HNRNPUL1, HPS6, HS3ST3B1, HSF2, IFNA6, IGHG1, IKBKE, IL19, IL21, IMPA2, IMPDH1, INPP5E, INSL3,
JMJD7, KAT8, KCNIP2, KIAA0087, KIAA1549L, KIF5C, KIFC3, KLF7, KLF8, KMT2A, KPNA1, KRR1, KRT35, KRT37, LAS1L, LENEP, LGALS13, LINC02249, LOC100294145, LOC339290, LRRC8D, LYZL6, MAP2K5, MAPK3, MAPKAPK5-AS1,
MAS1, MASP2, MBD5, MCM3AP, MID1IP1, MKLN1, MMP12, MMP3, MOCS3, MPL, MRPL58, MRPS12, MTMR1, MTMR8, MTNR1A, MTSS2, NCKAP1, NDUFC2, NELL1, NFATC1, NLGN4Y, NOL6, NOX3, NRTN, NSUN7,
NUP133, NUP153, ODAD2, OR12D2, OR1F2P, OR1G1, OR52A1, OR5I1, OR7A5, P2RX2, PAK5, PAPPA2, PATZ1, PBX2, PCDHGA11, PDZRN4, PHF8, PIN1, PLA2G2E, PLAC4, PNP, POLR2C, POU6F1, PPARD, PPFIBP2,
PPP2R2B, PRAMEF11, PRDM13, PRG4, PRKAG2, PRPF38B, PRPS1L1, PRR34, PSTPIP2, PTMA, PTPN12, PTPRN, PVT1, QSER1, R3HDM4, RAB3IL1, RAB6A, RACK1, RARB, RASGRF1, RFC1, RFPL3S, RGS20, RHPN1-AS1, RIF1,
RIN3, RPAIN, RPAP1, RPL13, RPL32, RPS19, RPS21, RPS23, RRN3, RRS1, S100A5, SCAND2P, SEMA4F, SEMA4G, SF3A2, SIRT5, SLC18A3, SLC5A7, SLITRK2, SMARCD1, SNRNP200, SNTG2, SPACA1, SPAG11B, SSBP1,
SUCLG1, SYK, SYN3, TDRD1, TET3, TEX28, TIAM2, TIMM17A, TMLHE, TMPRSS5, TNFSF9, TONSL, TOR4A, TRAF2, TRAP1, TRGV5, TRIT1, TWNK, TXLNG, UBE2N, UBE2V2, UBQLN2, UFM1, ULBP1, USP24,
UTP11, UTP14A, UTP25, VAC14, VDAC2, VN1R1, VPS33A, WDR77, WRN, YIF1B, ZBTB33, ZBTB39, ZBTB7B, ZC3H7A, ZIC4, ZNF205, ZNF212, ZNF286A, ZNF343, ZNF384, ZNF426, ZNF460, ZNF79, ZNF814, ZSCAN2

Down-regulated or lower (300):
E2F1, REL, GCHFR, FRS3, GRK4, BAD, BEST1, TXNRD2, LAPTM4A, SEPTIN6, GNPDA1, MPDZ, DTNB, WIPI2, BCAP29, ARR3, TEX261, FZD8, LOC399904, ATP6V0D1, ATP1B1, MEGF6, LDHC, CDK19, KIF25,
TMEM165, RBM26, CHST8, S100PBP, RSU1, SGSM3, FAM186A, LARGE1, HDGFL3, CASQ2, TMEM80, ZNF821, PRDM8, TRBC2, AFF4, LLGL1, BTBD8, BMS1, LOC729799, EOGT, EFS, STMN1, TMEM121, ANKRD36BP2, FANCL,
TRIM52, SKIC3, CCS, CCNB1, URGCP, MPC2, RCBTB1, C5orf15, CUTA, CRISP1, LIF, HEBP1, DHRS12, HGSNAT, DNAJC8, ALOX5, RDH16, TNFRSF11B, TSSK1B, PCDHB6, IL36A, SIL1, HIP1R, AKAP10, CHRNA10,
CHPF2, CELA2B, ZBTB7C, RBFOX2, SDK2, ZMYM4, LDB2, RITA1, ABCC2, DCAF16, IRF8, POM121L9P, NGB, FAM182A, P3H1, LPIN1, TULP1, H2BC11, ASIP, CEMIP2, IRF4, REG1CP, TINF2, SH2D3C, DUOX1,
LINC00342, ASPH, GSAP, NSUN5P1, SEC24D, WRAP73, PPP2R5A, GFRA2, TLX1, ACACB, CLUHP3, SCMH1, LARP1, BMPR1B, CRYBA2, IFI35, PTGER3, DENND4C, FAM182B, TCP11, NUSAP1, UTF1, PBX1, MROH9, RUNX1T1,
ZSWIM1, PREB, HLA-A, GPC4, LEPROT, VRK3, NBPF10, LSR, CCPG1, ICA1, GLA, COL21A1, ARFIP2, UBE4B, TMED5, PIWIL2, CAPN11, AGO1, RHOH, RCVRN, CAVIN2, MBOAT7, TBC1D19, GSTK1, KLHDC2,
CYP7B1, TSPAN15, SEMA6B, FBXL6, CEP162, POLD3, INF2, SNX1, SLC6A11, LOC100287590, SORBS1, ILK, PLXNB1, CCT8L2, SEC14L2, DMP1, ESYT1, DUX4L8, C22orf46P, POLR2J4, PFDN1, NR2F6, TRMT2B, ANKS1B, RAB40B,
TMEM14A, BFSP1, SLC25A20, ZNF205-AS1, NTSR1, PPP2R3B, EPHA1, NEURL1, GRN, UBXN2B, ZNF22, SDHB, CLUL1, UCP3, TTLL3, P3H3, CRYZL1, TFEB, CSRNP2, PIH1D1, ITGA3, TMEM223, HTR7P1, MKRN3, INPP5J,
NR3C1, PIGV, TEX10, CMA1, HSD17B3, GPR32, PCDHA3, GRIN2D, PPM1A, CDC20, ZBP1, LDHAL6B, DRC4, SPRED2, LMX1B, AP4M1, LBX1, PKD2L2, TM2D1, TRMT9B, LOC390940, CTAGE9, CADM4, GON4L, LOC100507630,
CNTLN, HESX1, SVEP1, CKLF, RHBDD3, SLCO5A1, P2RX4, B9D1, ADGRA2, MSRB1, ZKSCAN7, SYNC, H2AX, USP33, UBB, PIGN, PHF20L1, TRIM5, PDK2, PHIP, ICAM1, UBE2A, RIBC2, ACOX2, EDEM2,
POPDC2, BIRC7, PLEKHM2, NBR2, FRK, PCDHB13, TUBG2, HNRNPR, USP34, HYMAI, ZNF3, PARD3, XPNPEP1, CDK5R2, FIS1, DNAJC4, BICC1, ARMC9, CCDC106, CHRNE, CDKN2B, LPAR2, RIOK3, TSKU, RPLP2,
SLC12A4, PRDX3, TCP10L3, NLRP3, COQ8B, TNF, VILL, HLA-E, TRPA1, UBXN4, AFF1, ENPP4, OXCT1, APOBEC3B, GDF2, TRPV4, TMEM222, PRSS50, MEF2C, PLOD3, COL4A3, PDCD1, KCNC1, KRT3, CDKN2A-AS1
